Organism: Homo sapiens
Source: Harmonizome dataset CM4AI KOLF21J CRISPRi Gene Perturbation Atlas
Set type: gene perturbation
Association: gene-gene perturbation associations by differential expression of gene A following perturbation of gene B
Measurement: gene expression by RNA-seq

Increased expression (239):
PLIN4, ARSF, UNC45A, ANKRD34A, TRPV5, DRP2, PCDH8, CACNG1, MS4A18, OR2AJ1, UBA7, MFAP5, GABRA6, GLUD2, TM4SF1, PNMA5, PHB2, PAX6, OLIG2, FOLR2, XCL1, ASB12, SLC30A2, KCNE1, RLN1,
PGBD4, AIRE, PRR29, ZNF804B, PANO1, FGF5, FGF7, CYP4B1, TPH1, CTAG2, B3GNT8, LBX2, FABP12, ANKK1, COPZ2, LRRIQ4, S100A6, S100A5, RFX6, HBM, CRYGB, CRYGA, OR5A1, CELF3, RAMACL,
DEFB108B, ERVW-1, HAO2, PLG, YIPF7, GPR33, MYH8, IQCF1, WDR64, BDKRB1, GNGT2, EIF2S3B, SPAAR, C20orf204, OR52P1, LHFPL7, DNAAF6, TEX55, LORICRIN, TMEM275, ASDURF, HTD2, IMPG1, MAGIX, FAM43B,
EDAR, CLDN9, TUBA3E, LRFN2, RGS9BP, MEP1A, ATP6V1B1, EGFLAM, NYAP1, C3orf80, GOLGA6L4, PRDM7, NDP, HNF1B, PTH, S100G, EXOC3L1, MYOC, BARHL1, CACNA1S, MEOX1, SCGN, HSPB9, MAP3K19, KLHL41,
C16orf78, CPA3, PAGE4, KRTCAP2, RSPH10B, C2CD4B, CYSLTR2, FATE1, SYNE3, KRT15, CPO, MRAP, ENDOU, CCL22, COL18A1, DYDC1, CST4, CATSPERT, LYL1, ISL2, NMBR, LAMB3, PPP1R27, NPY2R, SLC17A6,
STRC, VMO1, GOLGA8N, NKX6-1, DCT, PRAC1, P2RX3, FBXO40, ITGA11, CAPSL, TF, RBM20, MORN5, MAGED4B, CHST5, DBX2, PIK3C2G, CEACAM20, ZNF214, SLITRK1, OR52I2, TAS2R46, TGM3, C4BPB, BIN2,
CHRM1, WFDC10A, APOL1, PIK3R6, LRRC38, LAMP3, RAB7B, TRPM5, DBH, IRX4, MS4A12, GALNT5, STMND1, ABCA13, CHRDL2, EPX, NUTM2F, C5orf46, PCDHGA9, FMO3, EFCAB12, ADIRF, MLF1, DHX8, BLVRB,
IL18, SLC17A9, SLC25A16, PLEKHM2, TNFRSF21, NIPAL1, RARG, LIX1L, RTL8C, MYL5, EPHA4, GOLGA6B, RASSF10, ZMAT4, UBE2Z, MVK, ZC3H14, SPC24, MFAP2, USP28, ACE, LOC107985101, SCN10A, LITAF, OVCH2,
PLA2G4C, RTF1, GPRIN2, SPACA6, LBH, SEMA4D, DDR2, ARPC5L, ARRB2, MEF2D, MED6, GPSM2, GLP1R, ZNF254, USP42, BICD2, PTDSS2, ZNF121, GALT, SLCO2A1, SPDYE10, USP43, SEC61B, POLE, VEGFA,
ASPN, NEFM, SOD1, UBE4B, PLAAT3, GH2, SBK2, ORMDL2, CELF1, YWHAB, ZNF76, CANX, DPYS, GTF2A2

Decreased expression (137):
DNAJB1, TLR2, RRH, CGREF1, FPGT, ZFP14, TNFRSF25, MEGF10-DT, IFT70A, FAM3D, CACNG5, REPS1, DLAT, KYNU, ABI3BP, LCP2, CFAP221, TOMM6, MRI1, EMG1, ELOVL5, ZNF223, UNC5CL, GCNT4, LSM8,
MOB3C, VSIG10, EPHA8, NHSL2, HGSNAT, ZNF333, AGTPBP1, IFT80, DCAF15, SHANK1, DHRS2, NGEF, GOPC, PEAR1, RSPH1, LGSN, ZAR1L, MUCL3, NXPH4, MC1R, SPHK1, RNF39, CAPN9, BFSP2, OSGIN1,
FIMP1, LIPH, FAM90A1, TUBB1, PARP3, ARHGEF15, DPPA3, SLC6A18, CYP2C8, ATPAF1, SPTBN5, LGALS14, MRLN, CITED1, C11orf42, KCNS1, RUFY4, ANKRD33, PRTN3, RIBC1, CDH17, AKR7A3, HIGD1C, FOXO6, SLC18A2,
TFDP1, H1-10, PELI2, RRS1, PCMTD1, GPR39, ZNF69, HPCA, ZNF619, ATG3, MYRFL, ICA1, MYLK4, MEP1B, APTX, TMEM209, STK35, PBRM1, TTI1, NOVA1, ARHGEF18, ZFX, NCEH1, NPW, COL21A1,
SRCAP, DUSP12, POLR3G, PITPNC1, PROKR1, MSL2, FKBP7, RGPD6, TMX2, MID1, HSF5, SLC35F4, LIPT2, NGDN, CFAP70, MTUS2, ZFP3, MUC19, CNOT11, GALNT17, E2F3, CDYL, LDHAL6A, SMG5, GRAMD2A,
MINDY1, ALKBH8, ZNF621, AKAP12, RCL1, CCDC159, TMEM276, TMEM51, BBX, UBAP1, TMEM53, CYP27A1

Gene set: ATP8B2
ATPase, aminophospholipid transporter, class I, type 8B, member 2. The protein encoded by this gene belongs to the family of P-type cation transport ATPases, and to the subfamily of aminophospholipid-transporting ATPases. The aminophospholipid translocases transport phosphatidylserine and phosphatidylethanolamine from one side of a bilayer to another. Alternatively spliced transcript variants encoding different isoforms have been identified. [provided by RefSeq, Jul 2008] (NCBI Entrez Gene Database, 57198)
